# Anti-Cancer Compound Kushen Injection GSE78512 2

Organism: Homo sapiens
Source: Enrichr library RNAseq Automatic GEO Signatures Human
Set type: genes differentially expressed between conditions of a GEO RNA-seq study

Up-regulated or higher (250):
TPP1, MEAF6, CLSTN3, TMEM50A, PSG9, LITAF, FBXO2, RAB29, ARL6, SLC7A8, C14orf132, SULT1A1, FTH1, KLHL7, NEU1, SCPEP1, MTRNR2L6, ATP1B1, CNPY4, MEAK7, KLRG2, NTAQ1, PDZD7, SLC38A6, NANOS1,
BTG1, GPR137B, PKD1L2, TM2D1, APOE, LURAP1L, RNF114, RRAGD, ATP8B2, LYPLAL1, GSR, BEST1, GSTM4, CUTC, ZNRF2, TLCD2, RNF149, POU2F3, SRXN1, STOM, ZNF706, SEL1L3, MGST1, ACSS2, SLC25A51,
IGBP1, TERF2IP, HCFC1R1, AKR1B10, GSTM5, FTL, COMMD3, CCNB1IP1, DHRS7, FOXN3, GET1, RTN3, UQCRB, SMIM30, GSTM3, PPP1R2, TXN, AKR1B1, VMP1, FAM177A1, SLC46A3, CYFIP2, SMIM14, AKIRIN2, CHPT1,
MXI1, NPTN, NOS3, PRPF40B, LYPD6B, CMB9-22P13.1, LGALS3, TMEM45B, PLAAT3, ECI2, GCA, H2BC8, EMC3, GDF15, IFI30, DDIT3, THAP8, AKR1C2, ANKRD30BL, ABCG2, SMIM5, TIMP2, GNS, AHRR, INSIG1,
BMF, TPT1, B2M, IDH1, PPIC, NQO2, FOXO4, MLLT11, TMEM37, EPAS1, GRIN3B, MTRNR2L8, IL6, PFDN4, AC004951.5, ATP6V1E1, C18orf32, SERINC2, TMEM230, ANO10, JKAMP, TMEM25, RAB9A, NEDD4L, PRDX1,
ACOT13, GCLM, METTL23, H1-4, BTN2A2, C7orf25, AKR1C3, MB, ULBP2, RNFT2, GDE1, RHEB, ITM2B, ALDH3A2, OSER1, GADD45A, METTL27, BFAR, GADD45G, TGIF1, SPG21, ACOT9, SLC49A4, UST, ANXA7,
CAMLG, GDPD1, HTATIP2, LDHD, RP11-810P12.1, HMGN4, TMEM59, TXNRD1, STARD3NL, CYP1A1, NXPE3, EIF1B, ME1, DRAM2, ALDOC, ABHD4, TMEM183A, PLA2G10, GABARAPL1, KCMF1, MAP1LC3B, TRIM16L, SAT1, SEC14L1, SHISA4,
ENTPD1, TMPRSS2, S1PR3, GREP1, NPC2, TUBA4A, WIPI1, ABHD3, PRXL2A, NDRG1, GPX3, KLC4, ERLN, NDRG3, PFN2, NDUFB5, TCEAL1, PLEKHF1, KIF3C, FAM220A, CYP4F11, CCNI, YPEL5, M6PR, ATP6V0E1,
UCHL1, GCSH, APH1B, SLC7A11, PGD, UGT1A6, CMBL, PSMA6, TSPAN33, CNN2, HMOX1, PLA2G12A, POLR2K, KCNS3, TRAFD1, GDPD3, GPX2, BNIP3, RABAC1, RNFT1, EPHX1, FAM184A, MFF, ASAH1, GABARAPL2,
SCNN1A, SNX3, MTRNR2L12, DEGS1, TXNIP, HEBP2, FECH, MPC1, NQO1, RAB2B, MTFR1L, PANX2, ASNS, CTSL, ZC4H2, SLC48A1, TRIM16, PTGR1, WFDC2, NTAN1, PBXIP1, ABCB6, CYP1B1, SLC6A6, DUSP13B

Down-regulated or lower (250):
ACACB, ACTL8, ADCY1, ADCY5, ADORA1, ADPRH, ADRA2A, AGMAT, AGR2, AKAP1, AQP3, ARHGDIG, ARHGEF39, ARNT2, ASCL1, ASPNAT, ATAD3A, ATF5, B4GALT1, BCAS1, BEGAIN, BMP7, C19orf48P, C1orf226, CAMK2B,
CARD10, CBFA2T3, CCDC137, CCDC159, CCDC86, CCND1, CDC25A, CDC45, CDCA4, CDCA5, CELSR2, CENPO, CHAF1B, CHD3, CHD5, CLSTN2, CNIH2, COL5A1, CRCP, CTPS1, DAPK2, DDX56, DHRS4, DHRS4L2, DMTN,
DOK7, DPH2, DUS3L, DUSP9, DYSF, E2F2, E2F8, ECE1, EIF3B, EIF4A1, ELAPOR1, ETV4, EVL, EWSR1, EXOSC5, FANCA, FCGRT, FCMR, FEN1, FGD1, FMNL3, FUS, GAL, GEMIN4, GFRA1,
GFRA2, GINS2, GREB1, GRIK3, GRWD1, H2BC12, HIRIP3, HMGN2, HNRNPAB, HNRNPL, HS3ST3A1, HTR1E, IGFBP4, IGHG4, IGSF1, IL20, IL2RB, IL4R, IPO4, IQANK1, IRF9, IRX3, KAT2A, KCNF1, KCNH1,
KCNK5, KCTD15, KIF18B, KIF22, KIF26A, KRT23, LAD1, LAS1L, LIG1, LMNB2, LOXL3, MAOB, MAPK4, MARCKSL1, MARVELD1, MCM2, MCM3, MCM5, MCM7, MGAT5B, MGP, MICAL2, MKI67, MRTO4, MTHFD1L,
MUC16, MUC5AC, NAV2, NBPF4, NDST1, NFIX, NHERF1, NHSL1, NOP16, NOP56, NPEPL1, NTRK2, NUDC, NUP62, OAS1, OAS3, OLFM1, P2RX5, PARP10, PARP12, PCSK2, PCSK6, PDZK1, PES1, PHF19,
PKMYT1, PKP3, PLAGL2, PLEKHA4, PLIN4, PLXNA2, PLXNA4, PMEPA1, POLE, POLR1G, PPRC1, PRDM11, PRIMA1, PRKAR1B, PRSS23, PSMB10, PTGES, PTGFRN, QTRT1, RAB36, RAD54L, RAMP3, RARA, RBM14, RBM3,
RCC1L, RECQL4, RET, RIMS4, RIN3, RIPOR1, RP11-564A8.4, RPS6KA4, RRS1, S100A8, S100A9, SAFB, SCUBE2, SEMA3B, SERPINH1, SF3B3, SFXN2, SHROOM1, SIDT1, SLC24A3, SLC27A3, SLC29A1, SMOX, SPMAP2, SRM,
STEAP3, STMN3, SULT2B1, SURF6, SUV39H1, SYK, TCTN3, TEDC2, TERT, TESMIN, TEX14, THBS1, THSD4, TICRR, TIMP3, TLCD3A, TMEM163, TMEM164, TMPRSS3, TOE1, TP53, TP73, TRH, TRIM14, TRIM28,
TTLL12, TWNK, TYMS, UBTF, UHRF1, UNC119B, UNC5A, UNG, VGF, VPS52, WDR90, WIPF1, WNT10B, WWC1, XBP1, XRCC3, XYLT1, ZBTB12, ZBTB9, ZFP36L2, ZG16B, ZHX2, ZNF541, ZNF689, ZNF703

Study: GSE78512
